# BRD-A82197375_-666_MCF7_6.0_h_10.0_um

Organism: Homo sapiens
Source: Harmonizome dataset LINCS L1000 CMAP Signatures of Differentially Expressed Genes for Small Molecules
Set type: small molecule perturbation
Association: gene-small molecule associations by differential expression of gene following small molecule perturbation
Measurement: gene expression by L1000 assay

Increased expression (54):
1060P11.3 KDM5D IGHM SERPINB2 HILPDA IGKV1-5 CD24 IGKV4-1 IKZF1 TOX3 FZD5 IGLV2-23 GUSBP11 CP IDO1 NUPR1 SLC38A1 C1QB TFAP2A HACD1 DNAJA3 DUSP5 ADCY7 PPL CXCL11
CD53 NRIP1 SERPINE2 SLC2A1 MAPKAPK5 ADM CAMK2N1 C3 CLU PLPP3 CXCL13 TRIM36 NXN FEZ1 DEPP1 TNFRSF21 IGLL3P ABLIM1 CXCL9 ITGA6 XAF1 ENO2 AKR1B10 RBPMS RAB4A
ATP6V1D HOPX PIN1 ASNS

Decreased expression (37):
- ADD3 (adducin 3)
- ALDOB (aldolase, fructose-bisphosphate B)
- ANPEP (alanyl aminopeptidase, membrane)
- CALB1 (calbindin 1)
- CD1E (CD1e molecule)
- CDKN1B (cyclin dependent kinase inhibitor 1B)
- CPE (carboxypeptidase E)
- CREM (cAMP responsive element modulator)
- CSGALNACT1 (chondroitin sulfate N-acetylgalactosaminyltransferase 1)
- CST7 (cystatin F)
- CXCL5 (C-X-C motif chemokine ligand 5)
- CYBA (cytochrome b-245 alpha chain)
- EXOSC4 (exosome component 4)
- FABP5 (fatty acid binding protein 5)
- FBXL12 (F-box and leucine rich repeat protein 12)
- GOLT1B (golgi transport 1B)
- H4C3 (H4 clustered histone 3)
- HGF (hepatocyte growth factor)
- KDELR3 (KDEL endoplasmic reticulum protein retention receptor 3)
- LEPROTL1 (leptin receptor overlapping transcript like 1)
- MGP (matrix Gla protein)
- MPO (myeloperoxidase)
- MTUS1 (microtubule associated scaffold protein 1)
- NR4A2 (nuclear receptor subfamily 4 group A member 2)
- NTRK2 (neurotrophic receptor tyrosine kinase 2)
- PCDH9 (protocadherin 9)
- PDE4B (phosphodiesterase 4B)
- PPP3CA (protein phosphatase 3 catalytic subunit alpha)
- PRPF4 (pre-mRNA splicing tri-snRNP complex factor PRPF4)
- RARRES1 (retinoic acid receptor responder 1)
- RETN (resistin)
- SLC7A7 (solute carrier family 7 member 7)
- SRGN (serglycin)
- TCN1 (transcobalamin 1)
- TFPI2 (tissue factor pathway inhibitor 2)
- TSPYL5 (TSPY like 5)
- ZBTB18 (zinc finger and BTB domain containing 18)
